# Dexamethasone_SW 900

Organism: Homo sapiens
Source: Harmonizome dataset Tahoe Therapeutics Tahoe 100M Perturbation Atlas
Set type: drug perturbation
Association: gene-drug perturbation associations by differential expression of gene following drug perturbation
Measurement: gene expression by RNA-seq

Dexamethasone perturbation in SW 900 cell line (Tahoe Therapeutics)

Increased expression (100):
NRG1, FN1, AKAP12, HMGA2, IRAK3, TANC2, SAMD4A, FKBP5, MT2A, ERRFI1, RBMS3, GLUL, TXNIP, HIPK2, ITGA1, EFNA5, ACSL1, PRELID2, GBE1, HOMER2, MBNL1, IRS2, SLC44A1, ASPH, VCL,
SLC38A2, MT1X, ACTG1, IL6ST, NAMPT, FRY, ZFP36L1, DPYD, BIRC3, ZMYND8, CYP1B1, LOC102724023, P4HA1, JAK2, ETV1, FBXO32, MCL1, POTEF, TNS3, PLIN2, PLCB1, PALLD, TOP1, AREG, TBC1D8,
TMSB10, PTMA, PAG1, SLC25A37, ERGIC1, TGFB2, LIMCH1, IMMP2L, TFPI, NUCKS1, ZBTB16, DOCK5, S100A6, DUSP6, ENO2, TMEM156, ENO1, OXR1, AEBP2, EGR1, DIP2C, EPS8, TMEM165, CCND3, PKP2,
ENAH, STXBP5, ASH1L, TAS2R14, SCNN1A, IFI27, TGM2, ATP2B4, STC2, GHR, GPC6, MAML2, MT1E, RBPJ, STK39, ZC3H12C, PTPRD, LOX, SDK1, TPCN1, TSC22D3, ELOVL6, STOM, IGFBP5, ASAP1

Decreased expression (100):
PTGS2, GAPDH, HSPA5, CXCL8, HSP90B1, SQSTM1, EXT1, CANX, TRIO, AHR, FTH1, ERO1A, MAP4K4, SMAD3, MCTP2, PLOD2, NPM1, MAP1B, CD44, FNBP1, HNRNPA2B1, SUCO, RBM39, DST, CDC73,
SPAG9, FNDC3B, DCBLD2, NDRG1, ARID4B, CRIM1, RPL26, PTBP3, NFE2L2, LOC112694756, COG5, ETV6, MYO10, ITGB1, BHLHE40, RPL12, KMT2C, CD109, GARS1, RICTOR, RPS6, ARF1, RHEB, ZFAND3, RPL23,
GOLGA4, PDE8A, TXNRD1, RPLP1, RTN4, SYT1, YWHAZ, PTK2, ELL2, SEPTIN7, ZNF292, PLEKHA5, AFDN, RPS20, NHS, PSMD14, MAP3K2, ETNK1, WTAP, RPL35A, HLA-B, NFAT5, FBXW11, PJA2, POLR2A,
VIM, RPS12, RPS27, USP3, RPL37A, OGA, SYNJ2, RB1CC1, FHIP1A, UGDH, PUM2, UBA6, RAB3GAP1, TPD52, SRPK2, PPFIBP1, GPCPD1, TAX1BP1, NFKB1, FAM3C, PLEKHB2, CALR, SDCBP, DENND5B, HBP1
